Imiquimod (maleate)_KATO III
Homo sapiens, Harmonizome dataset Tahoe Therapeutics Tahoe 100M Perturbation Atlas

Imiquimod (maleate) perturbation in KATO III cell line (Tahoe Therapeutics)

Set type: drug perturbation
Association: gene-drug perturbation associations by differential expression of gene following drug perturbation
Measurement: gene expression by RNA-seq

Increased expression (100):
MAML2 FNDC3B MBNL2 LPP NPSR1 PDIA4 H1-0 AGAP1 KRT8 ERRFI1 RAB1A FRMD5 GARS1 ARHGAP32 ANKRD11 PPP1R15A ZNF292 FGFR2 S100A6 HSPA5 TRA2A FAM13A ZFAND3 DSCAM SAMD12
HSP90AB1 AVL9 TES SLC25A36 FNIP1 KRT18 ARHGAP26 BAIAP2L1 EEPD1 ZCCHC7 AHNAK CTNNA1 KDM6A PPARG PDIA6 SETD5 HM13 JMJD1C ANKRD10 PPP6R3 CCNY COG5 FBXW7 TAF15 SBF2
CSNK1A1 ANXA11 PAN3 RNF145 RPL4 ZFC3H1 CHKA ANLN ATXN1 ANO1 UBR5 LAMB3 C1GALT1 HDAC9 RIOK3 SCFD1 TNKS SNX13 FOXO3 GRB10 GOLGA4 SUCO TSC22D2 EZR YWHAG
RPS6KA3 APBB2 PGK1 AREG PCCA OGA WDR45B WAC KMT2C ARIH1 GFPT1 GPRC5A ARFGEF3 ACTG1 RSRC2 RTN4 CDC42SE2 MAP3K13 MEF2A DNAJC1 NUP58 ZFAND6 AKAP13 RABGAP1 PARD3

Decreased expression (100):
TMC5 CTNNB1 LMO7 B2M SEPTIN9 RNF213 EPCAM BPTF HSP90B1 SCD ATM GAPDH PARP4 LOC102724023 TUBB4B RPS2 STAT1 S100A10 EIF2AK2 LOC112694756 RRBP1 TNFRSF21 HLA-C SLC38A2 ITGA2
DDX5 EIF1 NDRG1 RNF43 AHR PLSCR1 IFI6 TMEM45B LMNA ATF5 MUC17 TBL1XR1 ASPH ZC3HAV1 PRKN NCEH1 RIGI PKM MYO1D POF1B ZC3H12B RPS6 TAF1 SMAD3 IFI27
MX1 SAMD9 RPL23 TRIM56 HELZ2 PARP14 KLF6 ROCK2 LRRTM4 ZBTB44 XAF1 AKAP9 PDIA3 SLC7A1 STXBP5 SHB DDX60L TFRC ONECUT3 SERPINB1 FAT1 AGR2 OAS1 SEL1L INSIG1
ATAD5 MX2 RABGAP1L PARP9 GPHN PCSK5 PTPRG SLC39A11 RPL9 ELF3 CEACAM5 ABR SLFN5 ZNFX1 SFPQ FRY PEAK1 MTAP CEMIP RESF1 TGFA ST14 RPL35A HNRNPUL2 HSP90AA1
